Atropine-94 mg/kg in Water-Rat-Heart-3d
Rattus norvegicus, Enrichr library DrugMatrix

Set type: genes differentially expressed in rat or human cells and tissues after a compound
Resource: https://ntp.niehs.nih.gov/drugmatrix/

Up-regulated or higher (250):
Abcb10, Abcc1, Abcc4, Abi1, Acsl1, Add3, Adipor2, Adora3, Adprhl1, Ahdc1, Ak3, Alcam, Aldh6a1, Ankra2, Anp32a, Aoc3, Arhgef12, Asxl1, Atp2b1, Atp6v1c1, Atrx, Baat, Bach1, Banf1, Bcr,
Bmpr2, Brpf1, Cacna2d1, Camk2g, Capn15, Cavin1, Cblb, Cbll1, Cbx6, Ccdc141, Ccdc86, Ccnd2, Ccng1, Ccnt2, Cd47, Cdc42, Cdc50a, Cdh13, Cdk19, Chd7, Cipc, Cisd2, Cldnd1, Clic2, Copz1,
Cpd, Cpne3, Cxxc5, Cyp26b1, Daam1, Dapk1, Dcn, Ddx24, Ddx6, Desi2, Dkc1, Dnajb9, Dusp2, Dyrk2, Efr3a, Egln1, Ehd4, Eif3a, Eln, Etf1, Faap24, Fbn1, Fhip2a, Fitm2, Flna,
Fndc3b, Folr1, Foxa3, Fth1, Fyttd1, Galnt2, Gapvd1, Gatad2a, Gda, Ghdc, Gldc, Glod5, Glul, Gnao1, Gpatch8, Gpr21, Gsk3b, Gsta2, Hacd2, Hccs, Herpud1, Hip1, Hipk2, Hmga2, Hrg,
Hspa5, Hspa8, Igfbp5, Ikzf5, Il6st, Inhbe, Inpp4b, Ints13, Irf2bpl, Jade1, Jmjd1c, Kcnk3, Kdm5b, Klf4, Klf6, Klf7, Klf9, Kmt2e, Kmt5a, Lamp2, Ldb3, Lman1, Lmo4, LOC682217, Loxl2,
Lrp6, Lzts2, Maf, Magt1, Map3k12, Mau2, Med1, Mef2a, Mgat3, Mmp2, Mpp1, Mrpl18, Mrpl43, Mrpl45, Mrps5, Msi2, Msl2, Mtdh, Mtmr9, Mxd4, Myadml2, Mycbp2, Mylk3, Myo9b, Mypn,
Nf1, Nfib, Nlgn2, Nptxr, Nsa2, Nt5e, Oxr1, P4ha1, Paics, Palm2akap2, Papola, Pcmtd2, Pcp4l1, Pdlim5, Pecr, Pgap2, Plpp3, PMF31, Popdc2, Ppp1r18, Ppp3ca, Prkaa2, Psma4, Psma6, Psmd2,
Psmd4, Pts, Pum1, Pxmp4, Qki, Rab12, Rab8b, Rabl6, Rai14, Rasa1, Rbm25l1, Rbms3, Rbsn, Rcor1, Rgs4, Rgs5, Rnf166, Rpp14, Rpp25l, Rtn4, Rxrg, Sars1, Sc5d, Scn4a, Scn7a,
Secisbp2l, Serpini2, Sertad2, Sgcb, Slc25a30, Slc25a4, Slc4a4, Sod2, Spop, Sppl2a, Srrm2, Stat3, Stt3b, Stx4, Dst, Tacr1, Tagln, Tcf4, Tcp1, Tmed7, Tmed9, Tmem263, Tmem65, Tnpo3, Tob2,
Tor1aip1, Tpm2, Trappc5, Trio, Tsc22d2, Tsc22d4, Tsn, Ttn, Txlnb, Txnip, Ube2b, Ube2g1, Ucp1, Usp2, Utp3, Vezf1, Vps51, Wbp1l, Wdfy1, Wdr37, Wipf1, Ybx1, Zbtb7a, Zcchc7, Zdhhc20

Down-regulated or lower (350):
Abra, Acaa2, Acadm, Acads, Acadvl, Acot13, Acta1, Acta2, Actn2, Afg3l2, Agl, Akr1a1, Akr1b1, Akt2, Alas1, Anapc11, Anapc5, Anxa5, Apoo, Araf, Arhgap21, Arid2, Arl8b, Atp1b1, Atp5f1a,
Atp5f1c, Atp5f1d, Atp5mc1, Atp5mc2, Atp5mc3, Atp5pb, Atp5po, Babam2, Bcap31, Bckdk, Bmal1, Bola3, Bri3, Bsg, Btbd1, Btg2, C18h18orf32, C1qbp, C20h6orf136, Ca14, Calm2, Calm3, Casq1, Cav1, Cavin3,
Cd74, Cfap20, Chchd3, Churc1, Cisd1, Ckm, Clu, Coa5, Col4a1, Col6a1, Col6a3, Copa, Cops9, Coq10a, Cox14, Cox5a, Cox6a2, Cox7a2l, Cox7b, Cox8b, Cpt1b, Cpt2, Crat, Cryab, Cs,
Csrp1, Csrp3, Cstb, Ctbp1, Cycs, Decr1, Degs1, Dennd2b, Dennd5a, Depp1, Dhrs11, Dhrs7c, Dlat, Dnaja2, Dnpep, Dpp7, Dsp, Echdc2, Eef1b2, Esd, Fabp4, Fblim1, Fermt2, Fhl2, Fkbp1a,
Fmc1, Fos, Fundc1, Gabarap, Gdi2, Gnb1, Gpc1, Gpx3, Grn, Grpel1, Gspt1, Guk1, Habp4, Hacd1, Hadh, Hadhb, Hcfc1r1, Hhatl, Higd2a, Hk1, Hmgn1, Hopx, Hprt1, Hrc, Hsbp1,
Hspb6, Hspb8, Hspe1, Htra3, Ibsp, Idh3a, Idh3g, Immt, Kgd4, Kiaa1191, Kmt2b, Lamb1, Lamtor1, Lamtor2, Lamtor4, Ldha, Ldhal1, Ldhb, Lix1l, Lmcd1, Lmod2, LOC100910973, LOC685548, LOC690109, Ltbp4,
Luc7l2, Maf1, Marchf6, Mavs, Mcee, Mdh2, Mfap5, Mfge8, Micos10, Mlip, Mmp15, Mpc1, Mrfap1, Mrpl11, Mrpl15, Mrpl28, Mrpl30, Mrpl41, Mrpl42, Mrps14, Mrps16, Mrps23, Mrps24, Mrps33, Mrps35,
Mrps7, Mrps9, Msrb1, Mtch2, Mtx2, Myadm, Mybpc3, Myh9, Myl3, Nap1l4, Ndrg4, Ndufa10l1, Ndufa3, Ndufa5, Ndufb10, Ndufb11, Ndufb5, Ndufb8, Ndufs2, Ndufs7, Ndufv2, Ngdn, Nme2, Nnt, Nrep,
Nudt3, Oxa1l, P4hb, Pabir1, Pacc1, Pacsin2, Pacsin3, Pcbp1, Pde4dip, Pdk1, Pdlim1, Pdlim3, Pgam1, Pgk1, Phb2, Phldb1, Phpt1, Pkdcc, Pkig, Pla2g5, Plat, Plec, Pln, Plpp7, Pnpla2,
Pnrc1, Pnrc2, Pole4, Polr2f, Ppa1, Ppif, Ppm1a, Ppp1cb, Ppp1r3c, Ppp2r1b, Prdx1, Prdx2, Prpf6, Prph, Psma1, Psmb7, Psmc5, Psme1, Ptgr2, Pth2r, Ptpn11, Pttg1ip, Pxmp2, Rab11a, Rab11b,
Rack1, Ran, Rbm39, Rcan2, Rere, Rhoc, Rhot1, Rnasek, Rpl10, Rpl23, Rpl29, Rpl6, Rps11, Rps15, Rps20, Rps3a, Rps6, Rps8, Rpsa, Rrad, Rraga, Rtl8a, S100a1, Samm50, Schip1,
Scoc, Scp2, Sdcbp, Sdhb, Sdhd, Selenof, Selenop, Selenow, Septin2, Serf2, Sh3bgr, Shank3, Sirt5, Slc12a7, Slc25a3, Slc2a4, Slc38a2, Sln, Smad5, Smim7, Smtn, Smyd2, Snx3, Sorbs1, Sorbs2,
Sox18, Sparc, Sparcl1, Spink8, Srsf5, Stard7, Stmn1, Sub1, Suclg1, Tagln2, Tbca, Tfrc, Tgm2, Timm10, Tmem134, Tmem14c, Tmem256, Tmem38a, Tnni3, Tnni3k, Tns1, Tomm22, Tpm1, Tpm4, Tppp3,
Tpt1, Trim28, Tsc22d1, Tspan12, Tspan3, Ttc1, Tuba1b, Ucp2, Ugp2, Uqcrc2, Uqcrh, Usp5, Vdac2, Vdac3, Vegfa, Vegfb, Vps29, Wdr1, Wdr83os, Xirp1, Ywhag, Ywhah, Zeb1, Zfand6, Zfp638
